Organism: Homo sapiens
Source: Harmonizome dataset NIBR DRUG-seq U2OS MoA Box Gene Expression Profiles
Set type: drug perturbation
Association: gene-drug perturbation associations by differential expression of gene following drug perturbation
Measurement: gene expression by RNA-seq

Increased expression (31):
- UQCR10 (ubiquinol-cytochrome c reductase, complex III subunit X)
- MYL2 (myosin light chain 2)
- CRYAB (crystallin alpha B)
- MT2A (metallothionein 2A)
- RPL28 (ribosomal protein L28)
- HDAC5 (histone deacetylase 5)
- WDR13 (WD repeat domain 13)
- UBA52 (ubiquitin A-52 residue ribosomal protein fusion product 1)
- EEF1D (eukaryotic translation elongation factor 1 delta)
- RAB15 (RAB15, member RAS oncogene family)
- OAZ1 (ornithine decarboxylase antizyme 1)
- KLRC3 (killer cell lectin like receptor C3)
- POLR2L (RNA polymerase II, I and III subunit L)
- PFDN5 (prefoldin subunit 5)
- MYEOV (myeloma overexpressed)
- C19orf33 (chromosome 19 open reading frame 33)
- RPS18 (ribosomal protein S18)
- FAU (FAU ubiquitin like and ribosomal protein S30 fusion)
- RPL26 (ribosomal protein L26)
- ATP6V0B (ATPase H+ transporting V0 subunit b)
- PCBD1 (pterin-4 alpha-carbinolamine dehydratase 1)
- SYNGR2 (synaptogyrin 2)
- TMEM258 (transmembrane protein 258)
- RPL35 (ribosomal protein L35)
- MBD3L2 (methyl-CpG binding domain protein 3 like 2)
- RPS5 (ribosomal protein S5)
- SPRR2D (small proline rich protein 2D)
- TMSB10 (thymosin beta 10)
- KRT18 (keratin 18)
- RPS15 (ribosomal protein S15)
- RPL19 (ribosomal protein L19)

Decreased expression (9):
- CPA4 (carboxypeptidase A4)
- APLP2 (amyloid beta precursor like protein 2)
- ELAVL1 (ELAV like RNA binding protein 1)
- TMED9 (transmembrane p24 trafficking protein 9)
- ZC3H18 (zinc finger CCCH-type containing 18)
- ZNF827 (zinc finger protein 827)
- COL1A1 (collagen type I alpha 1 chain)
- KPNB1 (karyopherin subunit beta 1)
- CNDP2 (carnosine dipeptidase 2)

Gene list: AE-78-XJ76_1uM
Dose=1uM, 3-(3-Amino-2-methylphenyl)-1-(trans-4-hydroxycyclohexyl)-6-methyl-1H-indole-5-carbonitrile, KDM1A/B targeting KDM1A (Novartis, 130201615)
Link: https://pubchem.ncbi.nlm.nih.gov/compound/130201615
